Organism: Homo sapiens
Source: Harmonizome dataset CM4AI KOLF21J CRISPRi Gene Perturbation Atlas
Set type: gene perturbation
Association: gene-gene perturbation associations by differential expression of gene A following perturbation of gene B
Measurement: gene expression by RNA-seq

Increased expression (293):
ATP13A4, NXPH3, TRIM15, CXXC1, TMTC4, EPPIN, PCDHB6, PRODH2, BTLA, HGD, HES4, PCDHGB3, OR10A5, BMP8B, OR51A7, SPAM1, ROBO1, HHEX, CYP26C1, FRMD7, KLHL35, NTRK2, NTRK1, SBK3, IL4I1,
ENPP6, ZACN, TNFRSF13B, TIFAB, CHRNG, NOL3, OLIG3, MMP28, CAPS, PTGS2, HLA-DPA1, HMX1, CHRNB4, LVRN, CFAP53, GAD2, SPAG6, ZNF804A, NR4A3, ALDH8A1, MUC22, RFX6, PAEP, SIGLEC9, CHGB,
MFAP4, C19orf67, PBOV1, GIMAP1, REN, SERF1B, HAUS6, PTGFR, GCKR, ARPP21, KHDC3L, RNASE9, COX7A1, FAM90A12, GIPC3, ARX, ZNF726, YIPF7, NCKIPSD, ST6GALNAC2, PROP1, HBG2, UNC5CL, SRGN, NBPF14,
PIRT, MYPN, ELFN2, TEPSIN, GUCY1A1, SPMIP9, LITAFD, CPNE8-AS1, H4C12, CFAP90, PPDPFL, NFILZ, ODAPH, CFAP206, CPLANE2, JAML, GPRASP3, NSG2, CFC1, IMPG2, PLCB3, SLC9A2, MIP, OVOL3, AMHR2,
MEOX2, ANXA10, CALCA, FAR2, FAM43B, TEX101, TNFSF13B, ARL5C, LECT2, PRR18, C6orf118, FAM228A, GATA2, SLC22A8, CNTN5, IL16, CFAP52, GDF9, WBP11, ZAR1L, OR2D3, TACR2, OVOL1, S100G, RHOXF2,
DES, RNASE11, LAIR1, PLET1, TNNI3K, CLEC4C, PSKH2, IRGM, FIBIN, MUC15, ALOXE3, VWA7, CALB1, PLA1A, KLHL41, KLF5, SV2C, HS3ST6, AURKC, PCDHGB5, RPA4, ENDOU, CUX1, CCL27, KCNK5,
MRLN, RBMXL2, PAGE4, OR56A3, EDN3, TTC16, SST, CDH22, HMGB4, SLN, FAIM2, GPR149, SERPINB2, OPTC, TMEM255A, EIF4E1B, MZB1, GSDMA, RAD9B, CFI, SH2D1B, RGS8, CD27, CHRNA6, TBX1,
MAOA, ITGAM, COL9A2, SCUBE2, MORN5, B4GALNT1, PRH2, OR14J1, OTOP2, SLC6A20, LHX2, ART1, IFNK, BANF2, NKPD1, OR4M2, ZC3H11B, EIF3CL, IRX4, MC5R, ANKRD33, ACKR3, TAS2R46, KCNH4, TTC36,
LAMP3, TGM5, NPAS4, GH2, XCR1, C5AR2, POU5F2, TOPAZ1, TCN1, SCGB1A1, PITX2, TPRX1, DOC2A, ZC2HC1B, DOC2B, ACADL, KCNC2, CIDEA, DCST1, ISLR2, HSF4, NPC1L1, PDPK1, RAP2B, CUL2,
ARL3, TXNDC9, PIEZO1, PLEC, UTF1, TNC, PPARGC1A, PRR7, EPN1, SPX, KRTCAP3, ERICH6, LPAR3, PAX5, LARGE1, INTS4, MLLT10, FAM168A, BDNF, PON1, TRPM2, SIGIRR, BCL3, GLUD1, GRIN1,
BBX, ERG28, SENP7, GRIA3, FBXO46, GPR171, MINDY3, MRGBP, ARHGAP5, SKIC2, MRPS24, BORCS6, SEC11A, CTBP1, PHGDH, BST2, LGI2, RETREG1, ZSCAN23, BTBD8, ANKRD50, GLRX3, CIZ1, SPIRE1, TRPS1,
ZDHHC16, CUL4A, SMARCD1, SMC1B, ADAMTS17, AKAP7, TSPAN12, CHCHD5, ZNF780A, IKZF5, SAT1, RIOX1, DFFA, NDUFAF5, CDK2AP1, NUDT16, LYRM1, TNFRSF10B

Decreased expression (122):
ADM5, GABRD, CPM, PPP1R37, HTR2B, SLC16A11, DCAF12L2, CAV2, SPINK1, JAG2, D2HGDH, DKK2, PLA2G4C, CRB1, GABRA1, RNF222, ANKRD7, FUT3, C19orf81, NELL1, GLRA1, IL17RE, WDR72, ZBTB42, PCDHB4,
ACE, XPOT, SIX1, SMIM10, SIGLEC10, CA3, USP2, OTOG, GYPE, WAS, REM2, THSD8, CCDC78, PANO1, CADM2, PFKFB1, AASS, TRIM56, ZSCAN20, C11orf96, TFRC, PLN, FANK1, CSF1, MESP1,
GBE1, TASOR, MRPL39, GRB2, RFX3, NRK, TTC27, INHBE, SIL1, XRN2, LRCH1, ZC3HAV1L, ZNF283, FTL, IGFBPL1, PML, RTEL1, GRAMD1C, PCNX1, TSEN34, ZC3H12B, CSTF3, PDP2, TWF2, PRRC2C,
RNF123, CNEP1R1, B4GALT5, C3orf49, STK32C, SGTB, CREB3L4, C11orf65, PIAS4, DIAPH2, RNF212, ICMT, SLC38A5, COX5B, QRSL1, MIDEAS, RPL31, CALR, TET3, ABCE1, OLFM3, BEX3, EPHA1, GPN2, LAMA5,
CWC27, SNCB, HS3ST1, CHAC1, ITSN2, ETV6, DOCK11, ECRG4, SLC13A4, LRP3, CNOT8, CNPY2, CASC3, EDNRB, GABRA3, WDR27, ZBED1, KCTD19, DNAJC28, CELA2B, SRRM5, TRIM58

Gene list: EZR
ezrin. The cytoplasmic peripheral membrane protein encoded by this gene functions as a protein-tyrosine kinase substrate in microvilli. As a member of the ERM protein family, this protein serves as an intermediate between the plasma membrane and the actin cytoskeleton. This protein plays a key role in cell surface structure adhesion, migration and organization, and it has been implicated in various human cancers. A pseudogene located on chromosome 3 has been identified for this gene. Alternatively spliced variants have also been described for this gene. [provided by RefSeq, Jul 2008] (NCBI Entrez Gene Database, 7430)
